Organism: Mus musculus
Source: Enrichr library RNAseq Automatic GEO Signatures Mouse
Set type: genes differentially expressed between conditions of a GEO RNA-seq study

Up-regulated or higher (250):
Pcyt1a, Clcn3, Gsn, Dhrs11, Rab18, Slc22a23, Aco1, Chsy1, Csf2rb2, Atosb, Add1, Smap1, Pacs2, St3gal5, Hycc1, Tfrc, Prdx2, Atp1b2, Ppp6r2, Wbp2, Uros, Apeh, Picalm, Sack1d, Rhag,
Tbc1d24, Tspan14, Ccdc88c, Alad, Mpp1, Eaf1, Eif2ak1, Snca, Abhd4, Pklr, Atp6v1d, Tmcc2, Htatip2, Cnppd1, Hic2, Gmpr, Gcdh, Plekho2, Slc25a37, Tuft1, Nudt9, Gnpda1, Tubb2a, Pttg1, Slc9a1,
Sgsm3, Ank1, Ppox, Marchf3, Serinc5, Esr1, Crat, Hbb-bs, B2m, Ppp1r15a, Bach1, Spta1, Tmx1, Atp6v0a1, Grina, Pigq, Nmnat3, Slc16a10, Sec11c, Sun2, Fam234a, St3gal4, Gadd45a, Zfp773, Gata1,
Il9r, Lmna, Foxo3, Tmod3, Stom, Atp6v1a, Cat, Slc25a38, Cdkn1a, Frs2, Usp32, Map4k5, Snrnp25, Ddt, Btg2, Prkab1, Pcgf3, Btn1a1, Zfand6, Nusap1, Stradb, Nrip3, Hbb-bt, Rab3il1, Fbxw7,
Slc30a10, Hbp1, Gab1, Dok1, Cdc6, Spns2, Ube2l6, Smap2, Ift20, Abcg4, Hmbs, Ube2h, Mafk, Sun1, Tmem14c, Rab8b, Col18a1, St3gal2, Cit, Cpeb4, Arhgdig, Dnajb2, Cdc25b, Mthfr, Mppe1,
Nt5c3, Gypc, Uba7, Slc39a8, Atg4d, Lmo2, Alas2, Nbr1, Scamp5, Csf2rb, Smim1, Klf13, Slc43a3, Tuba4a, Ccnd3, Ubxn4, Ehd1, Dck, Ache, Mtss1, Ccdc6, Ucp2, Mtfr1, Slc46a3, Slc4a1,
Atp2b4, Slc6a9, Mff, Ip6k1, Pfkfb4, Cpox, Gtpbp2, Hba-a2, Arhgap23, Mknk1, Urod, Hagh, Gypa, Mpst, Epn1, Daam1, Ctsb, Ube2j1, Ranbp10, Mrm1, Slc25a21, D5Ertd579e, Tent5c, Arhgef40, Gucd1,
Ufsp1, Slc20a1, Srxn1, Sec62, Zfp655, RP24-560O24.2, Trpv2, Sirt2, Marchf2, Ell2, Acp5, Fam78a, Cmas, Kmt5c, Brpf3, Mavs, Sptb, Esd, Gpcpd1, Ncoa7, Fam117a, Slc16a6, Ubash3b, Usp4, Atp6v0d1,
Epb41, Fech, Pnpo, Retreg2, Eif1ad6, Pheta2, Degs1, Hba-a1, Agfg1, Trp53inp1, Ctnna1, Ppp1r15b, Hebp1, Pim1, Atp8a1, Adam10, Nfatc2ip, Mvb12b, Reep5, Micall2, Aqp3, Gpr146, Ptdss2, Dctn6, Gm10177,
Ampd3, Kctd9, Gabarap, Abcb6, Arrb1, Kel, Ypel5, Abi1, Tspan33, Selenbp1, Arrdc3, Ap4b1, Serinc3, Add3, Ormdl3, Trim10, Ncoa4-ps, Slc30a9, Mllt3, Abcb10, Cep164, Nqo1, Glipr2, Mindy2, Soat2

Down-regulated or lower (250):
2410002F23Rik, Abca1, Abhd11, Abi2, AC149090.1, Acap1, Acot7, Acsl3, Actg1, Adgrl1, Adi1, Ahcyl, Akap1, Akr1c13, Aprt, Arap3, Arhgap39, Arhgap9, Arhgef10l, Arhgef25, Arl14ep, Arl15, Arrb2, Asph, Atad3a,
Atic, Bri3bp, Bzw2, C1qbp, Ca1, Cad, Casp3, Cbfb, Ccdc137, Ccnb1ip1, Cd44, Cd59b, Cdca7, Cep55, Chchd4, Chd3, Cluh, Cmah, Cmtm7, Cnnm1, Colgalt1, Coro2a, Ctse, Cul7, Cyfip1,
Dctd, Dcun1d4, Ddx18, Ddx21, Def6, Dhx33, Dkc1, Dnajc2, Dnmt3b, Ehmt2, Eif1a, Elovl6, Enoph1, Entpd5, Ergic1, Etv5, Fabp5, Fgf15, Flna, Fpgs, Fut8, Gar1, Gart, Gask1b, Gata2,
Gemin5, Gfpt1, Gm9531, Gnl1, Golm1, Got2, Grb2, Grik5, Grwd1, Hdac7, Heatr1, Hhex, Hmga1b, Hoxc5, Hspd1, Hyou1, Idh3a, Igf2bp3, Igsf8, Il1rl1, Impdh2, Ipo4, Ipo5, Iqgap2, Itpr1,
Jade2, Kat2a, Kit, Lasp1, Lgals9, Limd2, Lmnb1, Lrp8, Ly75, Lyar, Lyl1, Macroh2a1, Maoa, Map4, Mapre2, Mbtd1, Mical1, Mllt6, Mmp14, Msn, Mthfd1, Mthfd1l, Myb, Mybbp1a, Mylk3,
Myo1g, Naa10, Nab2, Nefh, Nherf1, Nle1, Nlgn2, Nme2, Noc2l, Myc, Nol9, Nop2, Nopchap1, Npepl1, Npm3, Nr3c1, Nrros, Nsun2, Parp1, Pck2, Pdcd11, Pfas, Pgap4, Phb1, Phb2,
Pip4k2b, Plp2, Podxl, Poglut2, Polr1b, Polr2h, Polr3e, Ppat, Ppif, Ppm1f, Pprc1, Prmt1, Prmt2ip, Prpf19, Psph, Ptcd3, Ptpn6, Ptpn7, Ptprs, Pus7, Pwp1, Pwp2, Pwwp3a, Rasa1, Rbbp7,
Rbm43, Rcbtb2, Rcc1, Rcsd1, Rec8, Retsat, Ripor1, Rnd2, Rpn1, Rrp1b, Rrs1, Ruvbl1, Ruvbl2, Samd1, Samhd1, Septin6, Septin9, Set, Sgsm2, Shmt1, Sigmar1, Sinhcaf, Skp2, Slc16a1, Slc19a1,
Slc25a4, Slc29a1, Slc30a2, Slc39a10, Slc41a3, Slc48a1, Sms, Smyd5, Sox12, Sphk1, Spint2, Spn, Srm, St6galnac4, Stard8, Stat5a, Susd1, Tagln2, Tcof1, Tfap4, Tfr2, Timcc, Timm8a1, Tmem185b, Tmem44,
Tmem9, Tnfaip2, Trap1, Treml2, Trim28, Trim35, Tspan4, Tsr1, Ttc7, Tufm, Txndc5, Unc13d, Urb1, Usp36, Utp4, Vav1, Wdr12, Wdr3, Wdr4, Wdr43, Wdr46, Wdr75, Wdr77, Xpo5, Ydjc

Gene set: O-Glcnac Fate Decisions Hematopoiesis GSE122104 3
Study: GSE122104
